Set: BRD-K03406345_azacitidine_PC3_24_h_1.11_um
Species: Homo sapiens
Database: Harmonizome dataset LINCS L1000 CMAP Signatures of Differentially Expressed Genes for Small Molecules
Set type: small molecule perturbation
Association: gene-small molecule associations by differential expression of gene following small molecule perturbation
Measurement: gene expression by L1000 assay

Increased expression (56):
- 1060P11.3
- ACKR3 (atypical chemokine receptor 3)
- ARMCX1 (armadillo repeat containing X-linked 1)
- ASNS (asparagine synthetase (glutamine-hydrolyzing))
- ATF4 (activating transcription factor 4)
- BEX1 (brain expressed X-linked 1)
- BST2 (bone marrow stromal cell antigen 2)
- CARS1 (cysteinyl-tRNA synthetase 1)
- CD9 (CD9 molecule)
- CEMIP (cell migration inducing hyaluronidase 1)
- CFB (complement factor B)
- CTH (cystathionine gamma-lyase)
- CXCL10 (C-X-C motif chemokine ligand 10)
- CXCL12 (C-X-C motif chemokine ligand 12)
- CXCL2 (C-X-C motif chemokine ligand 2)
- CXCL3 (C-X-C motif chemokine ligand 3)
- CXCL8 (C-X-C motif chemokine ligand 8)
- CYP1A1 (cytochrome P450 family 1 subfamily A member 1)
- DDIT4 (DNA damage inducible transcript 4)
- DDX10 (DEAD-box helicase 10)
- DMAC2L (distal membrane arm assembly component 2 like)
- DNAJC12 (DnaJ heat shock protein family (Hsp40) member C12)
- DNAJC6 (DnaJ heat shock protein family (Hsp40) member C6)
- EIF1AY (eukaryotic translation initiation factor 1A Y-linked)
- EIF5A (eukaryotic translation initiation factor 5A)
- GADD45A (growth arrest and DNA damage inducible alpha)
- IFI27 (interferon alpha inducible protein 27)
- IFI6 (interferon alpha inducible protein 6)
- IFITM1 (interferon induced transmembrane protein 1)
- IFITM2 (interferon induced transmembrane protein 2)
- IGKC (immunoglobulin kappa constant)
- IGL (immunoglobulin lambda locus)
- MAPKAPK5 (MAPK activated protein kinase 5)
- MIR22HG (MIR22 host gene)
- MTHFD2 (methylenetetrahydrofolate dehydrogenase (NADP+ dependent) 2, methenyltetrahydrofolate cyclohydrolase)
- NPIPB3 (nuclear pore complex interacting protein family member B3)
- NPR3 (natriuretic peptide receptor 3)
- PCP4 (Purkinje cell protein 4)
- PDGFA (platelet derived growth factor subunit A)
- PHGDH (phosphoglycerate dehydrogenase)
- PPBP (pro-platelet basic protein)
- PSAT1 (phosphoserine aminotransferase 1)
- PTP4A1 (protein tyrosine phosphatase 4A1)
- RAPGEF2 (Rap guanine nucleotide exchange factor 2)
- SARS1 (seryl-tRNA synthetase 1)
- SERPINB1 (serpin family B member 1)
- SERPINB9 (serpin family B member 9)
- SMYD3 (SET and MYND domain containing 3)
- SNHG32 (small nucleolar RNA host gene 32)
- SQOR (sulfide quinone oxidoreductase)
- SRGN (serglycin)
- STAT1 (signal transducer and activator of transcription 1)
- THBS1 (thrombospondin 1)
- TIMP3 (TIMP metallopeptidase inhibitor 3)
- WARS1 (tryptophanyl-tRNA synthetase 1)
- XBP1 (X-box binding protein 1)

Decreased expression (40):
ALDH1A3, ASPM, AUTS2, BACE2, BID, CAV2, CBR3, CCNB1, CCNF, COPS7A, CSTA, CX3CL1, DBI, DEFB1, DHRS3, DLGAP5, ENO1, EPB41L2, EPHA3, FCER1A, FKBP1A, GNA11, GOLM1, GRB14, HMMR,
KIF14, KMO, MARCKSL1, NPDC1, PAICS, PCDH9, STK39, TACSTD2, TARP, TOP2A, TPSAB1, TPSB2, TRIB2, TSPAN8, WWTR1
